Gene list: S(-)-Carbidopa-1200 mg/kg in CMC-Rat-Brain-1d
Species: Rattus norvegicus
Database: Enrichr library DrugMatrix
Set type: genes differentially expressed in rat or human cells and tissues after a compound
Resource: https://ntp.niehs.nih.gov/drugmatrix/

Up-regulated or higher (241):
Adora3, Adra1b, Akr1a1, Alcam, Amfr, Ankrd13c, Araf, Arhgap21, Arhgap39, Ark2c, Arl8b, Asic3, Atp2b1, Atp5f1d, Atp5po, Atp6ap2, Atp6v1c1, Atrnl1, Baat, Bach1, Bag6, Baiap2, Banf1, Bpnt1, Bsn,
C1qa, C1qtnf4, Cabp1, Cacna2d1, Cadm3, Camk2a, Camk2b, Camsap2, Capn15, Cbx6, Cby1, Cdh13, Cdk5, Chd3, Chgb, Chst10, Cinp, Cisd2, Clk4, Clns1a, Cnot10, Cnot7, Cplx2, Dapk1, Ddx24,
Ddx6, Decr1, Dgkg, Diaph1, Dis3l2, Dlgap4, Dohh, Dpm2, Dynll1, Dyrk2, Ei24, Eif2s1, Eif4a1, Eif5b-ps1, Elfn2, Emc3, Eml2, Enc1, Entrep3, Ephx2, Faap24, Ar, Fn3k, Foxa3, Fyttd1,
Galnt2, Gda, Gdf1, Gdf11, Ghdc, Gldc, Glod5, Gnao1, Gnptg, Gpm6a, Grm3, Gsk3b, Gsta2, Hmga2, Hrg, Hypk, Ibsp, Igfbp2, Inhbe, Iqsec2, Irf2bpl, Isg20l1, Itpa, Kcna2, Kdm5b,
Kifap3, Klc1, Klf7, Klf9, Kmt2b, Lamtor2, Lcp1, Ldha, Lrrc4c, Ly6h, Mapk11, Marchf6, Mat2b, Matk, Med1, Meg3, Mgat3, Mif, Mmp2, Msl2, Mt3, Nap1l1, Naxe, Ncoa1, Ndufa3,
Ndufaf8, Ndufv2, Nedd8, Nek6, Nfib, Nlgn2, Npy, Nsmf, Nxph3, Pabir1, Pdpk1, Pecr, Pgam1, Pgap6, Pgbd5, Pgk1, Pgm2l1, Phyhip, Pi4ka, Pip5k1c, Pithd1, Pitpnb, Pkd2, Pkig, Pklr,
Plec, Plpp3, Pnck, Popdc2, Ppp1r13b, Ppp4r1, Ppp4r3a, Prrt1, Psmd3, Pten, Ptgds, Ptn, Ptprj, Pts, Rab3a, Rab6a, Rapgef4, Rasl10b, Rbm10, Reln, Rex1bd, Rfx1, RGD1561181, RGD1563521, Rgs4,
Rpl10a, Rpl12, Rpl29, Rps11, Rps15, Rps6kl1, Rtn2, Rtn4rl1, Scn4a, Sec61a2, Serpini2, Sert1, Sgta, Shank3, Slu7, Smad5, Smim7, Sms, Sncb, Son, Sparcl1, Sptbn1, Sptbn2, Srrm2, Sst,
Ssx2ip, Stt3b, Stx18, Stxbp5, Sub1, Sv2b, Swi5, Syngr3, Syt17, Syt4, Tacr1, Tbce, Tcf4, Tle5, Tmed9, Tnc, Tnf, Tpd52l2, Trak1, Trappc1, Trpm7, Tspyl4, Ttc1, Ube2b, Usp2,
Usp21, Utp3, Vps51, Vrk3, Vtn, Wdr13, Wdr54, Xpo7, Yae1, Ywhae, Zdhhc16, Zfhx4, Zfp180, Zfp462, Zmat2, Zswim8

Down-regulated or lower (359):
Hmgcs1, Syncrip, Gprc5b, Sod2, Ndufb8, Scoc, Slc25a4, S100b, Ppp1r1b, Rpl23, Zfp36l2, Lrp3, Zeb1, Znrf1, Ppm1b, Syt5, Rnf5, Cltc, Nudt21, Sparc, Copg1, Thada, Acly, Hsd17b12, Ndfip1,
Sccpdh, Fabp7, Ebf3, Dnpep, Nek7, Ppp2ca, Chtopl1, Snap91, Atp1b3, Hopx, Itm2c, Clpx, Atp5mc3, Ppp1r9b, Hmgn3, Bcan, Usp5, Fermt2, Tceal9, Fgf9, Rbm39, Marcksl1, Gpr37l1, Camk2n1, Cd63,
Lrrc4b, Hdac11, Hspa8, Pgrmc1, Mrfap1, Tubb4b, Tppp3, Cacul1, Prph, Arl6ip5, Cdc50a, Bhlhe41, Hnrnpk, Ptpn11, Kat2b, Rpl10, Map3k12, Txndc15, Mrps25, Pcsk1n, Pitpna, Acaa2, Hfe, Gdi2, Psat1,
Fbxw11, Rtl8a, Kcnab1, Plekhb1, Atp5f1a, Slc6a1, Itih3, Nnat, Btbd1, Nrsn1, Atp1a3, Inpp5f, Cd99l2, Ccdc92, Evi2a, Smim48, Spcs3, Apoo, Copa, Git1, Park7, Fbxo2, Trir, Ogt, Ctbp1,
Mbp, Fez1, Scd2, Ndufb11, Bloc1s2, Gja1, Dnaaf9, Elmod1, Dync1i2, Tbca, Rit2, Wdr1, Calm2, Slc48a1, Ubl3, Golga7, Dync1i1, Gria2, Gpm6b, Ntpcr, Rhog, Grk2, Vps72, Ndrg1, Vdac2,
Rock2, Tpt1, Coa5, Rgs8, Plekha1, Igfbp5, Stx1b, Bzw1, Pbx3, Rcan2, Ube2v2, Slc17a7, Tmt1a, Rnd2, Babam2, Cntn2, G3bp2, Smox, Ppp1cc, Serp1, Gjc2, Chmp5, Ankmy2, Nedd4, C1h11orf58,
Agt, Sc5d, Ncdn, Hnrnpm, Aldh3a2, Cbln1, Tmed2, Lamp1, Bsg, Gga3, Kalrn, Abca2, Gnb1, Cspg5, Rnf130, Npm1, Tram1, Cdc42, Rnf187, Aldoc, Cops9, Paqr6, Cox7b, Mpc1, Slc35b3,
Htr2c, Apoe, Pex19, Tarbp2, Penk, Wbp2, Tmbim6, Fam107a, Pcbp1, Prkar1a, Vsnl1, Bcas1, Lamtor4, Epha4, Pmvk, Arpc1a, Gstm1, Gabbr1, Atp6v1a, Folr1, Ddr1, Eif5, Tac1, Egln1, Tspan3,
Ndufs7, Dennd5a, Enpp2, Sh3gl2, Pkp4, Aqp4, S100a16, Lgi3, Ndrg4, Faim2, Gstp1, Slc12a2, Mobp, Fasn, Sdhb, Selenow, Hbp1, Prdx1, Rap1gap, Nptxr, Grin1, Hprt1, Rnasek, Zfand6, Txnip,
Prmt2, Calm3, Rpsa, Kif21a, Ccdc47, Nrbp2, Lbhd2, Tjp1, Atp5pb, Dusp11, Rps6, Cnp, Clu, Pmp22, Rab5a, Sephs2, Nap1l4, Scp2, Mapk8ip1, Dstn, Arid2, Gnai1, Stmn1, Sec11c, Adss2,
Atp5f1c, Gstt3, Tfrc, Cisd1, Ryr3, Schip1, S100a13, Sec22b, Hspe1, Tuba1b, Akt1, Plekhb2, Inpp5a, Aatf, Timp4, Snw1, Rpl39, Rtn1, Degs1, Ptdss1, Spag9, Rnf10, Canx, Acta2, Alas1,
Sema6d, Ndufa5, Rps20, Pfdn1, Tmed7, P4hb, Csrp1, Sf3b2, Grm5, Lsm14a, Psma2, Trim2, Cox7a2l, Rab11b, Zc3h7b, LOC120102456, Plp1, Timm13, Gng3, Cycs, Slc30a9, Camk2n2, Atp1a2, Nup153, Tprg1l,
Msmo1, Srsf5, Syt11, Kcnt1, C18h18orf32, Slc16a1, Zwint, Atp1b1, Sypl1, Psmb7, Zfp385b, Dync1li2, Rps19, Psmd4, Ubqln1, Cops6, Ccdc86, Armc8, LOC685548, Ednrb, Rmnd5a, Pllp, Impact, Ccni, Kank1,
Setd3, Apod, Dbndd2, Fth1, Mag, Wscd1, Rraga, Ppp1r14a, Septin4, Hpcal4, Nrep, Uba2, Ywhah, Snx33, Selenop, Kcnk3, Atad1, Stmn2, Ppp1cb, Cib1, Cldn11, Bax, Pfkm, Cmpk1, Tmem9b,
Fnbp1, Glul, Laptm4b, EDG2, Ttl, Hipk1, Txn1, Wsb2, Fam89b
